CPC007 VCAP 6H-BRD-K15640888-10.0
Homo sapiens, Enrichr library LINCS L1000 Chem Pert

Set type: genes differentially expressed after treatment with a drug or compound
Resource: https://clue.io/

Up-regulated or higher (22):
- TM4SF1 (transmembrane 4 L six family member 1)
- BRD3OS (BRD3 opposite strand)
- NPAS2 (neuronal PAS domain protein 2)
- LPCAT4 (lysophosphatidylcholine acyltransferase 4)
- HUS1 (HUS1 checkpoint clamp component)
- IER3IP1 (immediate early response 3 interacting protein 1)
- BBIP1 (BBSome interacting protein 1)
- PTPN13 (protein tyrosine phosphatase non-receptor type 13)
- HTR3A (5-hydroxytryptamine receptor 3A)
- MFNG (MFNG O-fucosylpeptide 3-beta-N-acetylglucosaminyltransferase)
- PPIB (peptidylprolyl isomerase B)
- HSPG2 (heparan sulfate proteoglycan 2)
- MARS1 (methionyl-tRNA synthetase 1)
- ZFAND5 (zinc finger AN1-type containing 5)
- COPZ1 (coat protein complex I subunit zeta 1)
- PDE4DIP (phosphodiesterase 4D interacting protein)
- ACAA2 (acetyl-CoA acyltransferase 2)
- GNAT1 (G protein subunit alpha transducin 1)
- IMPDH1 (inosine monophosphate dehydrogenase 1)
- IQCH (IQ motif containing H)
- TBC1D1 (TBC1 domain family member 1)
- L1CAM (L1 cell adhesion molecule)

Down-regulated or lower (11):
- CDK1 (cyclin dependent kinase 1)
- SEC61A2 (SEC61 translocon subunit alpha 2)
- CD84 (CD84 molecule)
- PIK3C2B (phosphatidylinositol-4-phosphate 3-kinase catalytic subunit type 2 beta)
- CLSPN (claspin)
- ESRRA (estrogen related receptor alpha)
- SNTB2 (syntrophin beta 2)
- ADAM28 (ADAM metallopeptidase domain 28)
- BCAT1 (branched chain amino acid transaminase 1)
- ARL4C (ARF like GTPase 4C)
- HSD17B12 (hydroxysteroid 17-beta dehydrogenase 12)
